Compound: doxazosin
Species: Homo sapiens
Database: DSigDB
Evidence: expression signature from Connectivity Map microarrays

Down in HL60 cells (33):
ADCY8, ADRA1D, AZGP1, DNAJB12, EBF2, FABP7, FLT3LG, GRM8, GTPBP4, HMGB1P17, LARGE1, LOC57399, MAB21L2, MAGI2, MYH8, MYO7A, NF2, PBRM1, PDLIM5, PDX1, POLH, PRB1, PTGER3, SP100, SPANXB1,
SPATA1, SPTLC3, SSX1, UTP14A, XRCC4, ZC3H7B, ZNF334, ZNF440

Up in HL60 cells (14):
- SV2A (synaptic vesicle glycoprotein 2A)
- RPL38 (ribosomal protein L38)
- RPL37A (ribosomal protein L37a)
- FOSB (FosB proto-oncogene, AP-1 transcription factor subunit)
- PHLDA1 (pleckstrin homology like domain family A member 1)
- TRIB2 (tribbles pseudokinase 2)
- RPS11 (ribosomal protein S11)
- H3-3A (H3.3 histone A)
- RPS10 (ribosomal protein S10)
- IL1B (interleukin 1 beta)
- SLC6A10P (solute carrier family 6 member 10, pseudogene)
- GPR21 (G protein-coupled receptor 21)
- RELB (RELB proto-oncogene, NF-kB subunit)
- SLC6A8 (solute carrier family 6 member 8)

Down in PC3 cells (1):
- SCAMP1 (secretory carrier membrane protein 1)

Up in PC3 cells (2):
ZNF652, EEF1D
